Gene list: CPC018 HEPG2 6H-cgp 53353-10.0
Species: Homo sapiens
Database: Enrichr library LINCS L1000 Chem Pert
Set type: genes differentially expressed after treatment with a drug or compound
Resource: https://clue.io/

Up-regulated or higher (72):
ABCA5 ADH5 ALG12 APBA1 AQP1 ARIH1 ATP2B1 ATP2C1 BAIAP2 BCL6 BCLAF1 BCR BMP10 C1orf35 CA4 CARMIL1 CCHCR1 CCL25 CDC40 CEP72 CLCNKB CLDN15 CLN8 CROCC CSNK2A1
CST8 DDIT4 DHRS7 DKK3 DPM2 EPOR ERVMER34-1 FAM149B1 FAM153A FAM234B FERRY3 FGF5 FPGS HDAC6 HEMK1 HERPUD1 HOXA1 HSD17B11 HTR5A IRS4 ITGB3 JPT2 KCNF1 KDM4B KIF15
KIF5C LAP3 LILRB3 MRPS2 NALF1 NOSIP NUSAP1 PRKAG2 PRPF18 REEP5 SH3BP5 SLC14A2 SLC5A6 ST8SIA3 TACR1 TBXA2R UTP14A WSB1 YJU2 ZNF783 ZNF839 ZRSR2

Down-regulated or lower (70):
- ADCK2 (aarF domain containing kinase 2)
- ANK2 (ankyrin 2)
- BABAM2 (BRISC and BRCA1 A complex member 2)
- DDR1 (discoidin domain receptor tyrosine kinase 1)
- IDH3A (isocitrate dehydrogenase (NAD(+)) 3 catalytic subunit alpha)
- AGPAT4 (1-acylglycerol-3-phosphate O-acyltransferase 4)
- DTYMK (deoxythymidylate kinase)
- CHST3 (carbohydrate sulfotransferase 3)
- ATP6V1D (ATPase H+ transporting V1 subunit D)
- ATP6V0E1 (ATPase H+ transporting V0 subunit e1)
- P2RY14 (purinergic receptor P2Y14)
- EIF5B (eukaryotic translation initiation factor 5B)
- KIAA0319L (KIAA0319 like)
- ALOX5 (arachidonate 5-lipoxygenase)
- NR1H2 (nuclear receptor subfamily 1 group H member 2)
- CD93 (CD93 molecule)
- EBP (EBP cholestenol delta-isomerase)
- GNAS (GNAS complex locus)
- MELK (maternal embryonic leucine zipper kinase)
- P3H2 (prolyl 3-hydroxylase 2)
- ACRV1 (acrosomal vesicle protein 1)
- ZNF862 (zinc finger protein 862)
- ABR (ABR activator of RhoGEF and GTPase)
- AGPAT3 (1-acylglycerol-3-phosphate O-acyltransferase 3)
- ASCL1 (achaete-scute family bHLH transcription factor 1)
- EID1 (EP300 interacting inhibitor of differentiation 1)
- CASP3 (caspase 3)
- GNPDA1 (glucosamine-6-phosphate deaminase 1)
- SMYD3 (SET and MYND domain containing 3)
- ACO2 (aconitase 2)
- ABCC6 (ATP binding cassette subfamily C member 6)
- NMT1 (N-myristoyltransferase 1)
- CLEC1B (C-type lectin domain family 1 member B)
- DHRS2 (dehydrogenase/reductase 2)
- PRMT8 (protein arginine methyltransferase 8)
- ALDOA (aldolase, fructose-bisphosphate A)
- ECPAS (Ecm29 proteasome adaptor and scaffold)
- IL1B (interleukin 1 beta)
- ASPH (aspartate beta-hydroxylase)
- TIMM17B (translocase of inner mitochondrial membrane 17B)
- BCAT2 (branched chain amino acid transaminase 2)
- COPB2 (coat protein complex I subunit beta 2)
- RRN3 (RNA polymerase I transcription factor RRN3)
- HADHA (hydroxyacyl-CoA dehydrogenase trifunctional multienzyme complex subunit alpha)
- FGA (fibrinogen alpha chain)
- ADSS2 (adenylosuccinate synthase 2)
- NRAS (NRAS proto-oncogene, GTPase)
- P2RY2 (purinergic receptor P2Y2)
- EPS8L1 (EPS8 signaling adaptor L1)
- TMEM267 (transmembrane protein 267)
- DAXX (death domain associated protein)
- GP9 (glycoprotein IX platelet)
- DYRK2 (dual specificity tyrosine phosphorylation regulated kinase 2)
- AGGF1 (angiogenic factor with G-patch and FHA domains 1)
- ABCC8 (ATP binding cassette subfamily C member 8)
- ALDH9A1 (aldehyde dehydrogenase 9 family member A1)
- PIK3R4 (phosphoinositide-3-kinase regulatory subunit 4)
- ANO3 (anoctamin 3)
- CRISP2 (cysteine rich secretory protein 2)
- APLNR (apelin receptor)
- ALDH6A1 (aldehyde dehydrogenase 6 family member A1)
- CRYBB1 (crystallin beta B1)
- CRISP3 (cysteine rich secretory protein 3)
- CHIC2 (cysteine rich hydrophobic domain 2)
- FLT1 (fms related receptor tyrosine kinase 1)
- EPB41L1 (erythrocyte membrane protein band 4.1 like 1)
- RBCK1 (RANBP2-type and C3HC4-type zinc finger containing 1)
- NUBP2 (NUBP iron-sulfur cluster assembly factor 2, cytosolic)
- NUP188 (nucleoporin 188)
- ACKR2 (atypical chemokine receptor 2)
